ACTR2
Homo sapiens, Harmonizome dataset CM4AI KOLF21J CRISPRi Gene Perturbation Atlas

ARP2 actin-related protein 2 homolog (yeast). The specific function of this gene has not yet been determined; however, the protein it encodes is known to be a major constituent of the ARP2/3 complex. This complex is located at the cell surface and is essential to cell shape and motility through lamellipodial actin assembly and protrusion. Two transcript variants encoding different isoforms have been found for this gene. [provided by RefSeq, Jul 2008] (NCBI Entrez Gene Database, 10097)

Set type: gene perturbation
Association: gene-gene perturbation associations by differential expression of gene A following perturbation of gene B
Measurement: gene expression by RNA-seq

Increased expression (259):
CHST5 TCAP CD27 DOK7 INSM1 FZD1 OR2A7 BAIAP3 PIWIL2 PRSS50 GHRHR LEF1 HSPB2 CASR COL11A2 PFN4 CPO CXCR4 PKHD1L1 AGBL1 DRC7 CCDC62 GJD3 DQX1 SCT
PRR29 LCT PDE7B SSTR5 ASPA C6orf58 MFAP4 PAX6 NLRP10 C1orf146 PAX3 TAL2 PAX5 SUSD2 LBP KCNE4 DNAAF3 GAD1 LEP RNASE6 PRSS21 CYSRT1 CD38 CLEC2A DNAH6
LOC124906892 C2orf78 CD34 SHD CRYGB BHMT2 TAS2R13 CAPS MYO1G CPLX1 SP5 SOWAHB KCNJ9 SPMIP9 ZNF726 C2orf72 HBG2 FMO1 FMO2 PDC OR51M1 CSAG1 ZAR1L HAO2 GIPC3
NFIX TEX53 SMIM32 SMIM45 DEFB131B CCDC190 KASH5 CBLIF LOC122539214 H3-5 RBM44 CACNG2 SLC6A18 SLC5A9 GPR55 FBXL8 SERPINA10 FGL2 C11orf52 IL5RA AFM TMPRSS11D HHEX ISM2 OR2L2
ZNF575 NR1I3 SLC22A25 CKB WNT11 ZBTB16 PANX3 PCDHA6 MTTP AKNAD1 RGS11 CHRNA6 UTS2B LRCOL1 OCM ZGLP1 FBXO39 CLEC7A POU4F1 AGAP2 SULT2B1 SIGLEC11 RUFY4 RELN PPP1R14D
KCNF1 CBX8 GML C22orf42 SPINK9 AQP7 BTNL8 TEKT1 DRD2 C2CD4A BAHCC1 ALOXE3 VWA3A ACSM1 SHOX MEPE CHRNB2 TEX36 RNF222 MAGEA12 OR14A16 EFCC1 APOL1 CLCNKB ADAP1
SERPINB2 CYP4F22 PPP1R27 SLC5A3 WDR91 SDSL TP63 RGS8 DRC1 PSORS1C2 ADGRF5 TTC29 FLRT1 VTCN1 PXT1 SERPINB8 QDPR PIN4 CLIC1 KMT2E RAP1GDS1 LENG1 LUZP2 MMP16 EFCAB11
PRR11 CD63 ITIH5 ENSA EIF2B2 ANKRD7 PAOX H3C8 ETV2 CDC45 RELT EIF3J H1-0 SAT1 AFF2 ZNF92 MARVELD1 ZFAND2B SGCG PCDHA4 CXCL17 MATN4 RBPJL ADGRA2 POLR2B
PCMTD2 ATP2C2 PEX1 DMXL1 ZFP62 CNFN NECTIN1 AFG2B KDM1A MLPH RFLNB ZFAND5 ZNF486 PABPC1 C14orf119 CMC2 H4C13 AMOTL1 TMEM132B ACP1 SEMA4C CHIC1 POLR3H SAP18 POLB
ACRV1 HDGFL2 NUDT1 NDUFS3 MGAT4B THAP8 TM9SF3 PRKAR2A FGFBP3 HCN3 TMEM25 ANKMY2 DDT ARHGAP5 MYBL2 CEP290 REEP6 NDUFA7 SPC25 CACNG6 KCNG3 SERINC1 METAP1D TNFSF11 COPS5
S100A11 ZDHHC2 ZNF615 ZNF107 VPS13D MACROD2 CCDC25 NIPAL2 AK3

Decreased expression (123):
- C19orf18 (chromosome 19 open reading frame 18)
- TLL1 (tolloid like 1)
- ZDHHC7 (zDHHC palmitoyltransferase 7)
- HPCA (hippocalcin)
- SNX33 (sorting nexin 33)
- MEI1 (meiotic double-stranded break formation protein 1)
- CYTIP (cytohesin 1 interacting protein)
- TSC22D3 (TSC22 domain family member 3)
- PURA (purine rich element binding protein A)
- USP21 (ubiquitin specific peptidase 21)
- CACTIN (cactin, spliceosome C complex subunit)
- NPHP1 (nephrocystin 1)
- CD99L2 (CD99 molecule like 2)
- SPATA21 (spermatogenesis associated 21)
- AEBP1 (AE binding protein 1)
- SPTAN1 (spectrin alpha, non-erythrocytic 1)
- IL2RB (interleukin 2 receptor subunit beta)
- TNFSF9 (TNF superfamily member 9)
- CAMK1G (calcium/calmodulin dependent protein kinase IG)
- HRC (histidine rich calcium binding protein)
- ANGPTL4 (angiopoietin like 4)
- IFITM10 (interferon induced transmembrane protein 10)
- PADI1 (peptidyl arginine deiminase 1)
- CCNE2 (cyclin E2)
- PNLIPRP2 (pancreatic lipase related protein 2 (gene/pseudogene))
- GLYCTK (glycerate kinase)
- CCDC13 (coiled-coil domain containing 13)
- LDHD (lactate dehydrogenase D)
- ENPP3 (ectonucleotide pyrophosphatase/phosphodiesterase 3)
- NOXO1 (NADPH oxidase organizer 1)
- CNTNAP4 (contactin associated protein family member 4)
- UNC13C (unc-13 homolog C)
- TCL1B (TCL1 family AKT coactivator B)
- TGFB3 (transforming growth factor beta 3)
- PIRT (phosphoinositide interacting regulator of transient receptor potential channels)
- SLC5A12 (solute carrier family 5 member 12)
- DRP2 (dystrophin related protein 2)
- USP50 (ubiquitin specific peptidase 50)
- NBPF8 (NBPF member 8)
- KLK5 (kallikrein related peptidase 5)
- SPEF1 (sperm flagellar and cilia associated 1)
- MAOB (monoamine oxidase B)
- TEKTIP1 (tektin bundle interacting protein 1)
- KLC3 (kinesin light chain 3)
- AKR1B15 (aldo-keto reductase family 1 member B15)
- CLEC4A (C-type lectin domain family 4 member A)
- CEND1 (cell cycle exit and neuronal differentiation 1)
- INSYN2B (inhibitory synaptic factor family member 2B)
- TERB1 (telomere repeat binding bouquet formation protein 1)
- MAGEL2 (MAGE family member L2)
- GNMT (glycine N-methyltransferase)
- RIPOR2 (RHO family interacting cell polarization regulator 2)
- CPEB3 (cytoplasmic polyadenylation element binding protein 3)
- NT5C2 (5'-nucleotidase, cytosolic II)
- BRINP1 (BMP/retinoic acid inducible neural specific 1)
- HARS1 (histidyl-tRNA synthetase 1)
- RDH5 (retinol dehydrogenase 5)
- PLA2R1 (phospholipase A2 receptor 1)
- ACTR2 (actin related protein 2)
- C11orf71 (chromosome 11 open reading frame 71)
- ADAMTS4 (ADAM metallopeptidase with thrombospondin type 1 motif 4)
- CRTC2 (CREB regulated transcription coactivator 2)
- JCAD (junctional cadherin 5 associated)
- TNFAIP2 (TNF alpha induced protein 2)
- SPR (sepiapterin reductase)
- RMC1 (regulator of MON1-CCZ1)
- THG1L (tRNA-histidine guanylyltransferase 1 like)
- PKNOX1 (PBX/knotted 1 homeobox 1)
- DGKD (diacylglycerol kinase delta)
- ARC (activity regulated cytoskeleton associated protein)
- DKKL1 (dickkopf like acrosomal protein 1)
- SHANK1 (SH3 and multiple ankyrin repeat domains 1)
- FPGS (folylpolyglutamate synthase)
- AGPAT3 (1-acylglycerol-3-phosphate O-acyltransferase 3)
- KCP (kielin cysteine rich BMP regulator)
- TICAM2 (TIR domain containing adaptor molecule 2)
- PLAC8L1 (PLAC8 like 1)
- ABHD12B (abhydrolase domain containing 12B)
- ZHX1 (zinc fingers and homeoboxes 1)
- ALKBH6 (alkB homolog 6, nucleotide demethylase)
- GHRL (ghrelin and obestatin prepropeptide)
- MOB1B (MOB kinase activator 1B)
- IQSEC2 (IQ motif and Sec7 domain ArfGEF 2)
- GLT8D1 (glycosyltransferase 8 domain containing 1)
- COL26A1 (collagen type XXVI alpha 1 chain)
- C6orf132 (chromosome 6 open reading frame 132)
- DDX52 (DExD-box helicase 52)
- TESK2 (testis associated actin remodelling kinase 2)
- DENND4A (DENN domain containing 4A)
- CDC42BPG (CDC42 binding protein kinase gamma)
- FAM53A (family with sequence similarity 53 member A)
- IMP4 (IMP U3 small nucleolar ribonucleoprotein 4)
- THBS3 (thrombospondin 3)
- GPKOW (G-patch domain and KOW motifs)
- CIPC (CLOCK interacting pacemaker)
- RASSF8 (Ras association domain family member 8)
- EDA2R (ectodysplasin A2 receptor)
- PPARGC1A (PPARG coactivator 1 alpha)
- TRMT61A (tRNA methyltransferase 61A)
- APLP2 (amyloid beta precursor like protein 2)
- SF3B3 (splicing factor 3b subunit 3)
- AIRIM (AFG2 interacting ribosome maturation factor)
- WDFY2 (WD repeat and FYVE domain containing 2)
- CCDC107 (coiled-coil domain containing 107)
- SEC24B (SEC24 homolog B, COPII component)
- FBXL20 (F-box and leucine rich repeat protein 20)
- SLC25A46 (solute carrier family 25 member 46)
- SCARA3 (scavenger receptor class A member 3)
- CHST13 (carbohydrate sulfotransferase 13)
- ATP7A (ATPase copper transporting alpha)
- C2orf81 (chromosome 2 open reading frame 81)
- PLEKHH1 (pleckstrin homology, MyTH4 and FERM domain containing H1)
- COA4 (cytochrome c oxidase assembly factor 4 homolog)
- OLA1 (Obg like ATPase 1)
- HESX1 (HESX homeobox 1)
- TGFBR3L (transforming growth factor beta receptor 3 like)
- ZNF618 (zinc finger protein 618)
- CASTOR1 (cytosolic arginine sensor for mTORC1 subunit 1)
- NECAP1 (NECAP endocytosis associated 1)
- PON2 (paraoxonase 2)
- ASRGL1 (asparaginase and isoaspartyl peptidase 1)
- RPL22L1 (ribosomal protein L22 like 1)
- RELL2 (RELT like 2)
